Set: BRD-K92428232_GSK-461364_HEPG2_24_h_1.11_um
Species: Homo sapiens
Database: Harmonizome dataset LINCS L1000 CMAP Signatures of Differentially Expressed Genes for Small Molecules
Set type: small molecule perturbation
Association: gene-small molecule associations by differential expression of gene following small molecule perturbation
Measurement: gene expression by L1000 assay

Increased expression (31):
- ACLY (ATP citrate lyase)
- ALOX15B (arachidonate 15-lipoxygenase type B)
- AUTS2 (activator of transcription and developmental regulator AUTS2)
- BAG3 (BAG cochaperone 3)
- CCND2 (cyclin D2)
- CD24 (CD24 molecule)
- COCH (cochlin)
- CRYBG1 (crystallin beta-gamma domain containing 1)
- DHCR24 (24-dehydrocholesterol reductase)
- FGF13 (fibroblast growth factor 13)
- GPRC5B (G protein-coupled receptor class C group 5 member B)
- GRB10 (growth factor receptor bound protein 10)
- HMGCS1 (3-hydroxy-3-methylglutaryl-CoA synthase 1)
- HSPA1A (heat shock protein family A (Hsp70) member 1A)
- INPP5D (inositol polyphosphate-5-phosphatase D)
- KLHDC10 (kelch domain containing 10)
- KYNU (kynureninase)
- PALLD (palladin, cytoskeletal associated protein)
- PDZK1IP1 (PDZK1 interacting protein 1)
- PFKP (phosphofructokinase, platelet)
- PRSS2 (serine protease 2)
- SCD (stearoyl-CoA desaturase)
- SLC43A3 (solute carrier family 43 member 3)
- SLC44A4 (solute carrier family 44 member 4)
- SLC75A1 (solute carrier family 75 member 1)
- SULT1C2 (sulfotransferase family 1C member 2)
- TM4SF1 (transmembrane 4 L six family member 1)
- TSPAN8 (tetraspanin 8)
- VAMP8 (vesicle associated membrane protein 8)
- VDAC1 (voltage dependent anion channel 1)
- XIST (X inactive specific transcript)

Decreased expression (57):
- 1060P11.3
- POSTN (periostin)
- GATA3 (GATA binding protein 3)
- IFI6 (interferon alpha inducible protein 6)
- IFITM1 (interferon induced transmembrane protein 1)
- COL6A3 (collagen type VI alpha 3 chain)
- TOP2A (DNA topoisomerase II alpha)
- NOTCH3 (notch receptor 3)
- MX1 (MX dynamin like GTPase 1)
- TRDV3 (T cell receptor delta variable 3)
- ADAM12 (ADAM metallopeptidase domain 12)
- PCK1 (phosphoenolpyruvate carboxykinase 1)
- CYP4F3 (cytochrome P450 family 4 subfamily F member 3)
- LRRC17 (leucine rich repeat containing 17)
- SCGB2A1 (secretoglobin family 2A member 1)
- CKAP4 (cytoskeleton associated protein 4)
- HLA-DQA1 (major histocompatibility complex, class II, DQ alpha 1)
- ANGPT1 (angiopoietin 1)
- PLBD1 (phospholipase B domain containing 1)
- NID1 (nidogen 1)
- FZD6 (frizzled class receptor 6)
- RTN1 (reticulon 1)
- CAMK2N1 (calcium/calmodulin dependent protein kinase II inhibitor 1)
- UBE2C (ubiquitin conjugating enzyme E2 C)
- AHR (aryl hydrocarbon receptor)
- TRD (T cell receptor delta locus)
- IGKV4-1 (immunoglobulin kappa variable 4-1)
- ADH1B (alcohol dehydrogenase 1B (class I), beta polypeptide)
- HBD (hemoglobin subunit delta)
- DDX21 (DExD-box helicase 21)
- IGL (immunoglobulin lambda locus)
- CXCL9 (C-X-C motif chemokine ligand 9)
- SLC1A1 (solute carrier family 1 member 1)
- TNFSF4 (TNF superfamily member 4)
- PACSIN3 (protein kinase C and casein kinase substrate in neurons 3)
- CD14 (CD14 molecule)
- G0S2 (G0/G1 switch 2)
- CDK1 (cyclin dependent kinase 1)
- HSPA13 (heat shock protein family A (Hsp70) member 13)
- KCNJ15 (potassium inwardly rectifying channel subfamily J member 15)
- COL1A2 (collagen type I alpha 2 chain)
- EMP1 (epithelial membrane protein 1)
- MMP9 (matrix metallopeptidase 9)
- RNASE4 (ribonuclease A family member 4)
- KCNJ2 (potassium inwardly rectifying channel subfamily J member 2)
- GTPBP8 (GTP binding protein 8)
- DNAJB9 (DnaJ heat shock protein family (Hsp40) member B9)
- PLPP3 (phospholipid phosphatase 3)
- GNG11 (G protein subunit gamma 11)
- CXCL10 (C-X-C motif chemokine ligand 10)
- CD200 (CD200 molecule)
- CPNE3 (copine 3)
- COL3A1 (collagen type III alpha 1 chain)
- WNT5A (Wnt family member 5A)
- IGKC (immunoglobulin kappa constant)
- LPAR1 (lysophosphatidic acid receptor 1)
- HBB (hemoglobin subunit beta)
